Organism: Homo sapiens
Source: Enrichr library RNAseq Automatic GEO Signatures Human
Set type: genes differentially expressed between conditions of a GEO RNA-seq study

Up-regulated or higher (250):
ACAA2, ACSL4, ACTB, AIDA, ALDOA, AMPD3, APH1B, ARHGEF2, ASL, ATP11B, ATP6V0A1, ATP6V1H, BSG, C12orf60, C18orf54, C1orf74, CACNB3, CAMTA1, CCDC127, CCDC92, CCL2, CCL3, CCNB1, CCNE2, CCNH,
CD300A, CD74, CD83, CDKN1A, CEP19, CEP44, CHD2, CHMP5, CHST2, CKB, CLEC10A, CORO1B, COX17, COX6B1, COXFA4, CREM, CXCL10, CYB5B, CYTH2, DEPDC1, DERL1, DHCR24, DHCR7, DISC1, DNAL1,
DND1, DTX4, ECH1, EEF1A1, EEF2, EIF1, EIF2B2, ELAC1, ELOVL6, ERG28, ERMAP, ERMP1, ETFRF1, FAM111A, FDFT1, FGR, FLOT1, FOXN2, FTH1, FUCA1, GLIPR1, GNAI3, GOLT1B, GOT1, GPD2,
GTF2H5, GTSF1, HCST, HGSNAT, HMGCR, HMGCS1, HNRNPLL, HOMEZ, HRH1, HSPBP1, HVCN1, ICAM1, ID2, IDI1, IFIT1, IFIT2, IFIT5, IGBP1, IL10RB, IL16, IL1B, IL6ST, INSIG1, KCNE3, KRT10-AS1,
LAPTM4A, LDLR, LEPROT, LILRA2, LMCD1, LRG1, LSS, LY75, MALT1, MARF1, MASTL, MCM5, MMUT, MOCS2, MON2, MR1, MRPS18B, MRPS33, MT-CO2, MT-ND4L, MT1H, MT2A, MYEF2, MYO1C, NAPEPLD,
NCF1, NCOA7, NEU1, NFATC2, NFKB1, NHLRC2, NINJ2, NPC2, NREP, NRM, NSDHL, OAS2, OASL, OLA1, OTULINL, PACSIN2, PAQR8, PARP11, PCLAF, PDHB, PFN1, PGLS, PHTF1, PI4K2A, PIGP,
PLD4, PML, POLA2, PPIL2, PRDX6, PTP4A3, QARS, RAB5IF, RAD51C, RAP1A, RASSF5, RNASEH2A, RNF146, RNF170, RP11-1099M24.7, RP11-574K11.31, RPL28, RPL3, RPL31, RPL32, RPL36, RPL37, RPL37A, RPL39, RPL4,
RPL41, RPL7, RPS15A, RPS19, RPS2, RPS20, RPS23, RPS28, RPS6KC1, RRAGC, RSU1, RTEL1-TNFRSF6B, RTP4, S100PBP, SC5D, SCD, SCRN3, SDR39U1, SERF2, SERPINB1, SH2D3A, SHLD3, SLA, SLC25A6, SLC28A3,
SLC35F6, SLC39A11, SLC45A4, SLFN5, SMIM14, SMIM19, SMTN, SPOP, SRD5A3, SRR, STK17B, STK24, TADA3, TAGAP, TDP1, TECPR2, TESPA1, THYN1, TIPE1, TMBIM6, TMCC1, TMEM126A, TNFSF14, TPP1, TPT1,
TRAF6, TRIM11, TRIM28, TRIM38, TRIM69, TRIOBP, TRPC4AP, TUSC2, UBC, UFL1, UNKL, UQCR11, USP18, USP30, USP4, WASHC3, WDR83, ZCCHC24, ZFP90, ZMYM2, ZNF324, ZNF362, ZNF503, ZNF740, ZWINT

Down-regulated or lower (250):
ELF1, BZW2, NPIPA1, PA2G4, CENPK, HOXA10, HSP90AB1, GPATCH4, BAZ1A, PIM1, NOP58, U2SURP, WDR43, SRGN, EIF3C, SATB2, POM121, KNOP1, PITX1, TP53RK, DNTTIP2, TOP1, HMX2, CHD8, RBM25,
CXCR4, TIFAB, KATNAL2, H2AC13, DDX46, EXOSC7, PPAT, DDX21, KMT5A, MEF2C, METAP1, CALR, SRSF11, RP11-1264N5.1, BUB3, BBX, SPEN, ESF1, PHLPP1, ERLIN1, USP34, TFAP4, WHAMMP3, MED13L, HMGB1P5,
NKAPP1, SATB1, CDC42EP3, DDX10, LTV1, TRGC1, CHST11, WDR55, GOLGA4, NUCB2, IRAK3, GNL3, FCGR1A, PARP8, DCBLD1, IRX5, ZC3H4, AKAP8, POLR1G, SYNCRIP, MNT, PRRC2C, SPTY2D1, SLC16A1, CUL1,
KDM5B, TWNK, SBNO1, CDK13, INHBA, NUMBL, CENPF, MYB, MTREX, NCOR1, MPHOSPH10, SMC4, NUCLEOLIN, FAM78A, TGIF2, ZMAT2, LRRC8C, JARID2, PALM2AKAP2, NOP14, SERBP1, RTF1, FNBP4, RBM39, RRP15,
PPFIA1, TUT7, DNAJC2, ARID2, SMC3, HDGF, USP48, REEP3, CEBPD, IRX3, LUC7L3, CCPG1, NAP1L4, MEIS1, ZEB2, SREK1, JMJD1C, RP11-551L14.4, LGR4, FAM107B, ABHD15, CDK6, RUNX1, B3GNT7, GOLGA8N,
TAF5L, SFPQ, MRTO4, LYAR, PPIG, CDV3, ZBED4, ANKRD17, ZRANB2, CWC22, TXLNG, REXO4, SFSWAP, MARCHF7, SEPTIN11, ZFP36L2, VTI1B, ANKRD11, SIRT7, GOLGA8O, HSPH1, MBNL1, CHSY1, MAP7D3, NOL8,
DENND4A, PHF23, SOX4, HNRNPU, BAHCC1, OTUD6B, LARP1, PUM3, RREB1, CELF2, HNRNPM, UPF2, RP11-691N7.6, WHAMMP2, P2RY2, U2AF1, KTN1, UXS1, SLC2A1, SAFB2, IRF8, CAPRIN1, ZBTB33, ZFR, MTRNR2L12,
TASL, CXXC5, PTMA, KMT2C, CCDC137, BCL2, ZNF326, SLC25A32, SURF6, PABPN1, SERF1B, LDLRAD4, NAA15, DDX24, PRPF38B, CDC37, BCL11A, GEMIN5, IKZF1, GOLGA8J, PPP1R27, MSN, DDX19A, CDK12, IRF2BP2,
HYOU1, SRRM1, UGCG, EIF4G1, PNN, SRRD, DHX33, FUBP1, IL17RA, SMG1, SMARCA2, SINHCAF, ZFP91, SON, EIF3A, TNPO2, HNRNPDL, MBP, ISG20L2, ARL4A, ETV6, TRGC2, YY1, XBP1, COA7,
NOL11, CTCF, BAZ2B, STX16, RBM17, HOXA9, NRIP1, FOSL2, NOP56, JUND, PRP4K, IGF2BP2, NIFK, SACS, NUP85, LYST, MEF2D, NOLC1, ANKRD28, TLE4, TSR1, EIF5B, PXK, BAZ1B, FGL2

Gene list: Enl Af9 Yeats Domains GSE162592 1
Study: GSE162592
